CP21R7_NCI-H661
Homo sapiens, Harmonizome dataset Tahoe Therapeutics Tahoe 100M Perturbation Atlas

CP21R7 perturbation in NCI-H661 cell line (Tahoe Therapeutics)

Set type: drug perturbation
Association: gene-drug perturbation associations by differential expression of gene following drug perturbation
Measurement: gene expression by RNA-seq

Increased expression (100):
- COL5A2 (collagen type V alpha 2 chain)
- CDH6 (cadherin 6)
- ERBB4 (erb-b2 receptor tyrosine kinase 4)
- COL11A1 (collagen type XI alpha 1 chain)
- ZEB2 (zinc finger E-box binding homeobox 2)
- RBMS3 (RNA binding motif single stranded interacting protein 3)
- CADM2 (cell adhesion molecule 2)
- RERE (arginine-glutamic acid dipeptide repeats)
- FOXP2 (forkhead box P2)
- HDAC9 (histone deacetylase 9)
- HSP90AB1 (heat shock protein 90 alpha family class B member 1)
- USP25 (ubiquitin specific peptidase 25)
- DDAH1 (dimethylarginine dimethylaminohydrolase 1)
- GLS2 (glutaminase 2)
- CSRNP3 (cysteine and serine rich nuclear protein 3)
- TSC22D2 (TSC22 domain family member 2)
- CDC73 (cell division cycle 73)
- UACA (uveal autoantigen with coiled-coil domains and ankyrin repeats)
- ZFHX4 (zinc finger homeobox 4)
- KCTD16 (potassium channel tetramerization domain containing 16)
- SLIT2 (slit guidance ligand 2)
- KMT2E (lysine methyltransferase 2E (inactive))
- SAMD4A (sterile alpha motif domain containing 4A)
- TRIO (trio Rho guanine nucleotide exchange factor)
- ITGAV (integrin subunit alpha V)
- SEMA3A (semaphorin 3A)
- OPHN1 (oligophrenin 1)
- ZNF608 (zinc finger protein 608)
- METAP2 (methionyl aminopeptidase 2)
- HSP90AA1 (heat shock protein 90 alpha family class A member 1)
- ANK2 (ankyrin 2)
- NFIB (nuclear factor I B)
- TTC3 (tetratricopeptide repeat domain 3)
- ARID1A (AT-rich interaction domain 1A)
- MYO10 (myosin X)
- HNRNPC (heterogeneous nuclear ribonucleoprotein C)
- REV3L (REV3 like, DNA directed polymerase zeta catalytic subunit)
- ADGRL3 (adhesion G protein-coupled receptor L3)
- JARID2 (jumonji and AT-rich interaction domain containing 2)
- YAP1 (Yes1 associated transcriptional regulator)
- SLC38A2 (solute carrier family 38 member 2)
- BAZ2B (bromodomain adjacent to zinc finger domain 2B)
- PCDH9 (protocadherin 9)
- HMGA2 (high mobility group AT-hook 2)
- TFG (trafficking from ER to golgi regulator)
- NRXN1 (neurexin 1)
- SHROOM3 (shroom family member 3)
- BRD2 (bromodomain containing 2)
- SRSF11 (serine and arginine rich splicing factor 11)
- FAM171B (family with sequence similarity 171 member B)
- MPP2 (MAGUK p55 scaffold protein 2)
- BMPR1A (bone morphogenetic protein receptor type 1A)
- GLCCI1 (glucocorticoid induced 1)
- VAPA (VAMP associated protein A)
- UBN2 (ubinuclein 2)
- AKAP12 (A-kinase anchoring protein 12)
- GREB1L (GREB1 like retinoic acid receptor coactivator)
- SON (SON DNA and RNA binding protein)
- UNC5C (unc-5 netrin receptor C)
- ICE1 (interactor of little elongation complex ELL subunit 1)
- XPR1 (xenotropic and polytropic retrovirus receptor 1)
- YBX1 (Y-box binding protein 1)
- SEMA3C (semaphorin 3C)
- TANC1 (tetratricopeptide repeat, ankyrin repeat and coiled-coil containing 1)
- PPFIBP1 (PPFIB scaffold protein 1)
- NCOA3 (nuclear receptor coactivator 3)
- CCNYL1 (cyclin Y like 1)
- TSC22D1 (TSC22 domain family member 1)
- NFKBIA (NFKB inhibitor alpha)
- NHSL1 (NHS like 1)
- MAML2 (mastermind like transcriptional coactivator 2)
- SEMA3E (semaphorin 3E)
- RNF145 (ring finger protein 145)
- SUGT1 (SGT1 assembly cochaperone of MIS12 kinetochore complex)
- ZZZ3 (zinc finger ZZ-type containing 3)
- TBC1D12 (TBC1 domain family member 12)
- CTBP2 (C-terminal binding protein 2)
- FRYL (FRY like transcription coactivator)
- MLLT10 (MLLT10 histone lysine methyltransferase DOT1L cofactor)
- KTN1 (kinectin 1)
- ARHGAP24 (Rho GTPase activating protein 24)
- MBOAT2 (membrane bound glycerophospholipid O-acyltransferase 2)
- TPM3 (tropomyosin 3)
- GPC4 (glypican 4)
- FAF1 (Fas associated factor 1)
- DPYD (dihydropyrimidine dehydrogenase)
- TRPS1 (transcriptional repressor GATA binding 1)
- CSNK1A1 (casein kinase 1 alpha 1)
- TOP1 (DNA topoisomerase I)
- RAB10 (RAB10, member RAS oncogene family)
- NPM1 (nucleophosmin 1)
- UTRN (utrophin)
- MBIP (MAP3K12 binding inhibitory protein 1)
- SLC2A13 (solute carrier family 2 member 13)
- PARD3B (par-3 family cell polarity regulator beta)
- RREB1 (ras responsive element binding protein 1)
- NCAM2 (neural cell adhesion molecule 2)
- ROBO1 (roundabout guidance receptor 1)
- TNRC18 (trinucleotide repeat containing 18)
- VPS13B (vacuolar protein sorting 13 homolog B)

Decreased expression (100):
- HSPA5 (heat shock protein family A (Hsp70) member 5)
- VIM (vimentin)
- IMMP2L (inner mitochondrial membrane peptidase subunit 2)
- PTMA (prothymosin alpha)
- GAPDH (glyceraldehyde-3-phosphate dehydrogenase)
- HCN1 (hyperpolarization activated cyclic nucleotide gated potassium channel 1)
- COL1A2 (collagen type I alpha 2 chain)
- GPC3 (glypican 3)
- TOP2A (DNA topoisomerase II alpha)
- HSP90B1 (heat shock protein 90 beta family member 1)
- CALR (calreticulin)
- TPT1 (tumor protein, translationally-controlled 1)
- RFPL4B (ret finger protein like 4B)
- KPNB1 (karyopherin subunit beta 1)
- RPS8 (ribosomal protein S8)
- NTM (neurotrimin)
- RAI1 (retinoic acid induced 1)
- CTNNA3 (catenin alpha 3)
- RPLP0 (ribosomal protein lateral stalk subunit P0)
- ARL6IP1 (ARL6 interacting reticulophagy regulator 1)
- RPS16 (ribosomal protein S16)
- KDM3A (lysine demethylase 3A)
- MAP4 (microtubule associated protein 4)
- STRN3 (striatin 3)
- COL3A1 (collagen type III alpha 1 chain)
- MDK (midkine)
- SCD (stearoyl-CoA desaturase)
- RPL36A (ribosomal protein L36a)
- RPLP1 (ribosomal protein lateral stalk subunit P1)
- MEIS2 (Meis homeobox 2)
- GNAS (GNAS complex locus)
- FNDC3B (fibronectin type III domain containing 3B)
- RPS12 (ribosomal protein S12)
- NRG1 (neuregulin 1)
- LYST (lysosomal trafficking regulator)
- PHIP (PHIP subunit of CUL4-Ring ligase complex)
- SNX6 (sorting nexin 6)
- PDIA3 (protein disulfide isomerase family A member 3)
- MTF2 (metal response element binding transcription factor 2)
- HSPB1 (heat shock protein family B (small) member 1)
- PGK1 (phosphoglycerate kinase 1)
- ACTG1 (actin gamma 1)
- ZFAND3 (zinc finger AN1-type containing 3)
- SCN9A (sodium voltage-gated channel alpha subunit 9)
- NUCKS1 (nuclear casein kinase and cyclin dependent kinase substrate 1)
- WSB1 (WD repeat and SOCS box containing 1)
- PLPP1 (phospholipid phosphatase 1)
- THOC2 (THO complex subunit 2)
- SFRP4 (secreted frizzled related protein 4)
- RALGAPA1 (Ral GTPase activating protein catalytic subunit alpha 1)
- YWHAB (tyrosine 3-monooxygenase/tryptophan 5-monooxygenase activation protein beta)
- EAPP (E2F associated phosphoprotein)
- LPIN2 (lipin 2)
- SF3B1 (splicing factor 3b subunit 1)
- UBA2 (ubiquitin like modifier activating enzyme 2)
- GNPDA1 (glucosamine-6-phosphate deaminase 1)
- RAB7A (RAB7A, member RAS oncogene family)
- RPS6 (ribosomal protein S6)
- EXOC1 (exocyst complex component 1)
- UPP1 (uridine phosphorylase 1)
- CALU (calumenin)
- PDS5A (PDS5 cohesin associated factor A)
- TMSB4X (thymosin beta 4 X-linked)
- RPS27A (ribosomal protein S27a)
- CAVIN1 (caveolae associated protein 1)
- PHF21A (PHD finger protein 21A)
- SUN1 (Sad1 and UNC84 domain containing 1)
- RPL35A (ribosomal protein L35a)
- B2M (beta-2-microglobulin)
- HECTD1 (HECT domain E3 ubiquitin protein ligase 1)
- LMBR1 (limb development membrane protein 1)
- RPS6KC1 (ribosomal protein S6 kinase C1)
- EIF1 (eukaryotic translation initiation factor 1)
- COG5 (component of oligomeric golgi complex 5)
- MARCKS (myristoylated alanine rich protein kinase C substrate)
- GALNTL6 (polypeptide N-acetylgalactosaminyltransferase like 6)
- CAMTA1 (calmodulin binding transcription activator 1)
- RAB1A (RAB1A, member RAS oncogene family)
- RPS24 (ribosomal protein S24)
- EIF3B (eukaryotic translation initiation factor 3 subunit B)
- RPS25 (ribosomal protein S25)
- NPEPPS (aminopeptidase puromycin sensitive)
- TPST1 (tyrosylprotein sulfotransferase 1)
- DMD (dystrophin)
- ALS2 (alsin Rho guanine nucleotide exchange factor ALS2)
- TPM4 (tropomyosin 4)
- ARL13B (ARF like GTPase 13B)
- TPR (translocated promoter region, nuclear basket protein)
- IRF2BP2 (interferon regulatory factor 2 binding protein 2)
- ZC3HAV1 (zinc finger CCCH-type containing, antiviral 1)
- UBC (ubiquitin C)
- RPS19 (ribosomal protein S19)
- THRAP3 (thyroid hormone receptor associated protein 3)
- SFTPA2 (surfactant protein A2)
- HM13 (histocompatibility minor 13)
- ACTR2 (actin related protein 2)
- TPX2 (TPX2 microtubule nucleation factor)
- EMP1 (epithelial membrane protein 1)
- HERC4 (HECT and RLD domain containing E3 ubiquitin protein ligase 4)
- ATXN1 (ataxin 1)
